Organism: Homo sapiens
Source: Harmonizome dataset CMAP Signatures of Differentially Expressed Genes for Small Molecules
Set type: small molecule perturbation
Association: gene-small molecule associations by differential expression of gene following small molecule perturbation
Measurement: gene expression by microarray

Increased expression (99):
NDE1, TRAF1, TRIM58, CELP, MAP7, SPTB, NF2, RGS19, SLIT2, TRMT9B, RAB3A, MCAM, PADI4, GK3, ATN1, CAMK4, CLEC4A, TAPT1, EEF1A2, CPNE7, DYRK3, ITCH, LY6G5C, IQSEC1, RFX2,
PCK1, HIF3A, SEC61A2, AAMDC, APOBEC1, PI4K2A, TULP2, RRBP1, KIAA0485, MXD3, GJA9, TMEM63A, CDK16, CHN2, H2AX, SVEP1, GFER, MAPK8IP3, TRA, SEZ6L, MTA1, NECTIN1, RNF126P1, TSC22D4, REM1,
UBR2, RUSC2, RECQL5, TRAPPC9, RNF25, PTCH2, MDM2, ARHGAP1, CD6, RHBDF1, GOSR2, WDFY3, FLJ11292, CCN1, DPY19L1, PLSCR1, CSNK1G1, IFIT1, OPTN, DAB2, PICK1, NRG2, NUMA1, C11orf16, E2F5,
MFAP3, PCDHGA8, NNAT, SV2B, ELAVL3, LAMA4, B9D2, NUP50, GALC, CSF2RA, CFAP45, KRT81, ZNF552, FGFR1, TIAM1, ZNF276, ACSS3, IGHG1, CNMD, PEAK1, TSPAN2, TSPYL2, MRNIP, NIPAL2

Decreased expression (96):
- ACADS (acyl-CoA dehydrogenase short chain)
- ACP6 (acid phosphatase 6, lysophosphatidic)
- ADAMTS5 (ADAM metallopeptidase with thrombospondin type 1 motif 5)
- ADTRP (androgen dependent TFPI regulating protein)
- APH1B (aph-1B gamma-secretase subunit)
- BBC3 (BCL2 binding component 3)
- BCL2L2 (BCL2 like 2)
- BNC2 (basonuclin zinc finger protein 2)
- CCL4 (C-C motif chemokine ligand 4)
- CD3D (CD3 delta subunit of T-cell receptor complex)
- CD69 (CD69 molecule)
- CD82 (CD82 molecule)
- CEP295 (centrosomal protein 295)
- CFP (complement factor properdin)
- CLEC4E (C-type lectin domain family 4 member E)
- COL15A1 (collagen type XV alpha 1 chain)
- CYP17A1 (cytochrome P450 family 17 subfamily A member 1)
- DDX31 (DEAD-box helicase 31)
- DEFB1 (defensin beta 1)
- DNAJA4 (DnaJ heat shock protein family (Hsp40) member A4)
- DOC2A (double C2 domain alpha)
- DOK5 (docking protein 5)
- DPY19L2P2 (DPY19L2 pseudogene 2)
- DVL1 (dishevelled segment polarity protein 1)
- DYNC2H1 (dynein cytoplasmic 2 heavy chain 1)
- DZANK1 (double zinc ribbon and ankyrin repeat domains 1)
- EDAR (ectodysplasin A receptor)
- ELMO3 (engulfment and cell motility 3)
- FAAP100 (FA core complex associated protein 100)
- FCGR1A (Fc gamma receptor Ia)
- FUZ (fuzzy planar cell polarity protein)
- GDPD3 (glycerophosphodiester phosphodiesterase domain containing 3)
- GNL3LP1 (G protein nucleolar 3 like pseudogene 1)
- GSDME (gasdermin E)
- H1-6 (H1.6 linker histone, cluster member)
- H2BC10 (H2B clustered histone 10)
- H4C3 (H4 clustered histone 3)
- IER3IP1 (immediate early response 3 interacting protein 1)
- IGF2BP2 (insulin like growth factor 2 mRNA binding protein 2)
- KANSL1L (KAT8 regulatory NSL complex subunit 1 like)
- KCNMB1 (potassium calcium-activated channel subfamily M regulatory beta subunit 1)
- KCNMB4 (potassium calcium-activated channel subfamily M regulatory beta subunit 4)
- KLHL21 (kelch like family member 21)
- KRT8P12 (keratin 8 pseudogene 12)
- LY6G6C (lymphocyte antigen 6 family member G6C)
- MINDY1 (MINDY lysine 48 deubiquitinase 1)
- MLPH (melanophilin)
- MMP9 (matrix metallopeptidase 9)
- MYL5 (myosin light chain 5)
- MYO1E (myosin IE)
- NPIPB15 (nuclear pore complex interacting protein family member B15)
- NPM3 (nucleophosmin/nucleoplasmin 3)
- NXPE3 (neurexophilin and PC-esterase domain family member 3)
- OPA3 (outer mitochondrial membrane lipid metabolism regulator OPA3)
- OXTR (oxytocin receptor)
- PADI1 (peptidyl arginine deiminase 1)
- PER3 (period circadian regulator 3)
- PGAP4 (post-GPI attachment to proteins GalNAc transferase 4)
- PHACTR1 (phosphatase and actin regulator 1)
- PMCH (pro-melanin concentrating hormone)
- POM121L2 (POM121 transmembrane nucleoporin like 2)
- PPT2 (palmitoyl-protein thioesterase 2)
- PRAMEF11 (PRAME family member 11)
- PREX2 (phosphatidylinositol-3,4,5-trisphosphate dependent Rac exchange factor 2)
- PRR4 (proline rich 4)
- RAB17 (RAB17, member RAS oncogene family)
- RETN (resistin)
- RNF122 (ring finger protein 122)
- RNF31 (ring finger protein 31)
- RPS6KB2 (ribosomal protein S6 kinase B2)
- RRAS (RAS related)
- SEMA3G (semaphorin 3G)
- SERGEF (secretion regulating guanine nucleotide exchange factor)
- SLC15A3 (solute carrier family 15 member 3)
- SLC7A7 (solute carrier family 7 member 7)
- SLC9A1 (solute carrier family 9 member A1)
- SMPD2 (sphingomyelin phosphodiesterase 2)
- SNAI1 (snail family transcriptional repressor 1)
- TAGLN (transgelin)
- TAOK1 (TAO kinase 1)
- TMEM53 (transmembrane protein 53)
- TRAC (T cell receptor alpha constant)
- TRAF2 (TNF receptor associated factor 2)
- TRAPPC14 (trafficking protein particle complex subunit 14)
- TRIM45 (tripartite motif containing 45)
- TRPV1 (transient receptor potential cation channel subfamily V member 1)
- TSPAN32 (tetraspanin 32)
- TUBA4B (tubulin alpha 4b)
- UBE2O (ubiquitin conjugating enzyme E2 O)
- UPB1 (beta-ureidopropionase 1)
- UPK3A (uroplakin 3A)
- VPS33A (VPS33A core subunit of CORVET and HOPS complexes)
- ZFAND3 (zinc finger AN1-type containing 3)
- ZNF32 (zinc finger protein 32)
- ZNF749 (zinc finger protein 749)
- ZNF8 (zinc finger protein 8)

Gene list: yohimbic acid-2147
